# LJP007 HCC515 24H-dacomitinib-10

Organism: Homo sapiens
Source: Enrichr library LINCS L1000 Chem Pert
Set type: genes differentially expressed after treatment with a drug or compound
Resource: https://clue.io/

Up-regulated or higher (104):
AARS1, ABHD4, ADPRM, AMDHD2, APOBEC3A, AQP1, AQP3, ARHGEF2, ATF4, ATP2B1, ATP6AP1, ATP6V1B2, BAALC, BAG2, CALML4, CASP7, CCL18, CD163, CD52, CEBPG, CFD, CHI3L1, CHMP2B, COL14A1, COXFA4L2,
CREB1, CRISP3, CST1, CTSA, CTSB, CTSL, DDIT3, DUSP3, EGR1, EIF1B, EIF4EBP1, EVI2A, FABP5, FOSL1, FTH1, GAA, GADD45A, GALE, GARS1, GNPDA1, GPNMB, GPR183, GRN, GSTO1, H1-0,
HBB, HCAR3, HEXB, HMOX1, HSD17B11, HSPA1A, HTATIP2, KLF4, LAMP2, LAMP3, LY96, MALL, MAP1LC3B, MAPKAPK3, MCOLN1, MCTP1, ME1, MEOX2, MMP3, NEAT1, NEU1, NOD2, NPC1, NPC2, NPL,
NUPR1, P2RX4, PGAP6, PIR, PLD3, PPBP, PSAP, PYCR1, RBM47, RELB, RRAGC, RRAGD, SDCBP, SELL, SFN, SLC38A6, SLC39A8, SLC3A2, SLC7A1, SLC7A11, SNHG32, SQSTM1, TCEAL4, TKT, TPP1,
UAP1L1, UPP1, VAT1, VWF

Down-regulated or lower (123):
ADAMTS1, AKAP12, ALDH1A3, AMIGO2, ARHGDIB, ATF5, B3GNT1, BICC1, BST2, C3, CCL2, CCND2, CCND3, CD24, CDC45, CDH11, CDK1, CDK2, CEMIP2, CENPU, CFI, CHIC2, COL1A2, COL4A1, COL4A5,
DCN, DDX3Y, DHFR, DHRS3, DIPK1A, DMD, DTL, EXOSC4, EZH2, FANCI, FEN1, FEZ1, G3BP2, GABRP, GINS1, GNG11, GPRC5B, HELLS, HEXIM1, IGFBP3, IGFBP5, IGFBP7, KIF18B, KIF20A, KRT15,
KRT19, KRT7, LAMB1, LEPR, LGALS1, LGALS3BP, LOXL2, LUM, MCM10, MCM2, MCM3, MCM5, MCM6, MCM7, MEIS2, MMD, MYOF, NEDD9, NFIB, NR2F1, NR2F2, NR4A2, PCNA, PDGFC, PDGFRA,
PEG10, PLAT, PNMA8A, POLE2, PON2, PRSS23, PTN, PXDN, RARRES1, RBP1, RFC2, RFC3, RGS2, RPS4Y1, RRM2, SCGB1D2, SEMA3C, SERPINA3, SFRP1, SIK1, SLC1A1, SLC75A1, SOX4, SPARC, TACSTD2,
TBX3, TCN1, TF, TFAP2C, TFPI2, TFRC, THBS1, TIMP3, TM4SF1, TNFRSF21, TOP2A, TPM1, TRIM22, TRIP13, TSPAN13, TUBB, TYMS, VCAN, WEE1, WNT5A, WWTR1, YME1L1, ZWINT
